Allopurinol_HS-578T
Homo sapiens, Harmonizome dataset Tahoe Therapeutics Tahoe 100M Perturbation Atlas

Allopurinol perturbation in HS-578T cell line (Tahoe Therapeutics)

Set type: drug perturbation
Association: gene-drug perturbation associations by differential expression of gene following drug perturbation
Measurement: gene expression by RNA-seq

Increased expression (100):
VEGFA, COL6A3, SPARC, MYH9, FN1, KCNMA1, EEF2, CDH13, GOLGA4, ANKRD11, GBE1, PABPC1, ATP13A3, HIVEP2, TRIO, COL5A1, PTK2, HSP90AB1, FNDC3B, FTH1, JARID2, NDRG1, PDE10A, DOCK5, PLEC,
SPOCK1, EGFR, PRRC2C, SERPINE1, CADM1, RAB2A, DPYSL2, CHD1, GOLGB1, TBC1D22A, APP, CAMTA1, EFNA5, BNIP3L, IQGAP1, TMSB4X, ICAM1, CALU, RABGEF1, NAV2, RASA2, FMNL2, COPA, ANXA1, FLNA,
MSN, CLINT1, MYO9B, FLNB, RBM39, RB1CC1, COL3A1, CSDE1, DLG1, CMIP, GRB10, FNIP1, PCBP2, ZFAND3, TNS1, ATXN1, PSD3, VCAN, MMAB, ZFC3H1, XRN2, STC1, ANKRD17, AGAP1, ESYT2,
EIF3H, NPM1, NALF1, RERE, MATR3, SFPQ, COL6A1, RAB7A, EIF1, DYNC1H1, BIRC6, COL4A1, CLTC, RYK, NKTR, SEPTIN9, FAT1, PICALM, CCNY, TTC3, SPTBN1, LPP, MAP4, PRELID2, TMEM165

Decreased expression (100):
- GAPDH (glyceraldehyde-3-phosphate dehydrogenase)
- TIMP3 (TIMP metallopeptidase inhibitor 3)
- HSPA5 (heat shock protein family A (Hsp70) member 5)
- VIM (vimentin)
- IGFBP3 (insulin like growth factor binding protein 3)
- TMSB10 (thymosin beta 10)
- PLOD2 (procollagen-lysine,2-oxoglutarate 5-dioxygenase 2)
- MT2A (metallothionein 2A)
- IER3 (immediate early response 3)
- CD44 (CD44 molecule (IN blood group))
- MARCKS (myristoylated alanine rich protein kinase C substrate)
- FTL (ferritin light chain)
- NKAIN3 (sodium/potassium transporting ATPase interacting 3)
- TFPI (tissue factor pathway inhibitor)
- ALCAM (activated leukocyte cell adhesion molecule)
- RIGI (RNA sensor RIG-I)
- IFI6 (interferon alpha inducible protein 6)
- HSP90B1 (heat shock protein 90 beta family member 1)
- PALLD (palladin, cytoskeletal associated protein)
- LOC112694756 (uncharaterized LOC112694756)
- COL1A1 (collagen type I alpha 1 chain)
- LGALS1 (galectin 1)
- FAM162A (family with sequence similarity 162 member A)
- HLA-B (major histocompatibility complex, class I, B)
- LTBP1 (latent transforming growth factor beta binding protein 1)
- INHBA (inhibin subunit beta A)
- H1-0 (H1.0 linker histone)
- S100A9 (S100 calcium binding protein A9)
- EGR1 (early growth response 1)
- STAT1 (signal transducer and activator of transcription 1)
- ZC3HAV1 (zinc finger CCCH-type containing, antiviral 1)
- ERO1A (endoplasmic reticulum oxidoreductase 1 alpha)
- P4HA2 (prolyl 4-hydroxylase subunit alpha 2)
- HMGA2 (high mobility group AT-hook 2)
- TIMP1 (TIMP metallopeptidase inhibitor 1)
- WWTR1 (WW domain containing transcription regulator 1)
- ARHGAP29 (Rho GTPase activating protein 29)
- S100A6 (S100 calcium binding protein A6)
- B2M (beta-2-microglobulin)
- ENO1 (enolase 1)
- RAD21 (RAD21 cohesin complex component)
- PARP14 (poly(ADP-ribose) polymerase family member 14)
- SEMA5A (semaphorin 5A)
- RPL28 (ribosomal protein L28)
- ZFPM2 (zinc finger protein, FOG family member 2)
- AHNAK (AHNAK nucleoprotein)
- ZBTB38 (zinc finger and BTB domain containing 38)
- S100A10 (S100 calcium binding protein A10)
- ERRFI1 (ERBB receptor feedback inhibitor 1)
- IGFBP7 (insulin like growth factor binding protein 7)
- RPLP1 (ribosomal protein lateral stalk subunit P1)
- NREP (neuronal regeneration related protein)
- LOX (lysyl oxidase)
- HLA-A (major histocompatibility complex, class I, A)
- ECE1 (endothelin converting enzyme 1)
- KLF6 (KLF transcription factor 6)
- SLC39A14 (solute carrier family 39 member 14)
- HILPDA (hypoxia inducible lipid droplet associated)
- VEGFC (vascular endothelial growth factor C)
- PIEZO2 (piezo type mechanosensitive ion channel component 2)
- UBC (ubiquitin C)
- IFITM3 (interferon induced transmembrane protein 3)
- IFIT2 (interferon induced protein with tetratricopeptide repeats 2)
- EBF1 (EBF transcription factor 1)
- SQSTM1 (sequestosome 1)
- VCL (vinculin)
- COL1A2 (collagen type I alpha 2 chain)
- CAV1 (caveolin 1)
- AHR (aryl hydrocarbon receptor)
- TMEM158 (transmembrane protein 158)
- MAP1B (microtubule associated protein 1B)
- JAK2 (Janus kinase 2)
- TPI1 (triosephosphate isomerase 1)
- RPS8 (ribosomal protein S8)
- ELL2 (elongation factor for RNA polymerase II 2)
- ITGA2 (integrin subunit alpha 2)
- RPS24 (ribosomal protein S24)
- HMGB1 (high mobility group box 1)
- F3 (coagulation factor III, tissue factor)
- TENM1 (teneurin transmembrane protein 1)
- HMGA1 (high mobility group AT-hook 1)
- TNFRSF10B (TNF receptor superfamily member 10b)
- IL6ST (interleukin 6 cytokine family signal transducer)
- HDAC9 (histone deacetylase 9)
- PRSS23 (serine protease 23)
- RPL12 (ribosomal protein L12)
- NABP1 (nucleic acid binding protein 1)
- TOP2A (DNA topoisomerase II alpha)
- RPL19 (ribosomal protein L19)
- RPLP2 (ribosomal protein lateral stalk subunit P2)
- ABI3BP (ABI family member 3 binding protein)
- TPM1 (tropomyosin 1)
- UGDH (UDP-glucose 6-dehydrogenase)
- RPS19 (ribosomal protein S19)
- LIMA1 (LIM domain and actin binding 1)
- KIAA1217 (KIAA1217)
- FSTL1 (follistatin like 1)
- UGCG (UDP-glucose ceramide glucosyltransferase)
- ACTG1 (actin gamma 1)
- ZFP36L1 (ZFP36 like 1 zinc finger CCCH-type)
